Organism: Homo sapiens
Source: Enrichr library LINCS L1000 Chem Pert
Set type: genes differentially expressed after treatment with a drug or compound
Resource: https://clue.io/

Up-regulated or higher (13):
IFNGR1, CR2, EDA, ERG28, CEP76, NOTCH1, TCERG1, DTL, SMC1A, PLCE1, ADH5, PTK2B, C2CD5

Down-regulated or lower (7):
RECK AURKA CLEC1B ANKRD36BP2 EHMT1 ALDOA ATF7IP

Gene set: CPC006 HT29 6H-rottlerin ncgc00025228-11-9.68
